# Genes Down-Regulated In Sst/Npy-expressing Interneurons Of zQ175DN Vs WT PMID32681824

Organism: Homo sapiens
Source: Enrichr library HDSigDB Human 2021
Set type: gene signatures collected for Huntington's disease research
Resource: https://www.hdinhd.org/

Genes (406):
ABCB7, ABHD18, ABHD6, ACBD5, ADCY5, ADCY8, AEBP2, AFF2, AHCTF1, AHCYL2, AHI1, AIG1, AK5, AKAP11, AKAP9, AKT3, AMY1A, AMY1B, AMY1C, AMY2A, AMY2B, ANKHD1, ANKHD1-EIF4EBP3, ANKRD44, ANKS1A,
AP2A2, APC, AR, ARHGEF12, ARHGEF7, ARNT2, ASB8, ATF2, ATP1B1, ATP6V0B, ATRN, BAZ1B, BCR, BRD1, BRD10, BRINP2, BTBD9, BTF3L4, BTRC, CACNA2D1, CACNB3, CADM1, CADPS2, CAMK2A, CAMK2B,
CAMK2D, CAMK2N1, CAMKK2, CAMKV, CARMIL1, CBFA2T3, CCDC85A, CCDC88A, CCNY, CCSER1, CDC42SE2, CDH11, CDH9, CDKL1, CHD1, CHD2, CHSY3, CIT, CLASP2, CNOT4, CNTNAP3, CNTNAP3B, CNTNAP3C, COLEC12, COX6A1,
CPEB4, CPNE5, CST3, CUL3, CYFIP2, DAPK1, DCAF5, DDX39B, DENND1A, DENND5B, DENND6A, DGKE, DLC1, DLST, DMXL2, DNAJC7, DOT1L, DPP10, DPYD, DRD1, DSCAM, DTNB, EEFSEC, EIF2B4, EIF5B,
EMC4, EP400, EPB41L1, EPHA10, EPHA4, EPHA5, ERC1, ERC2, ERP44, EVI5, EXOC5, EZH1, FAF2, FAM13C, FAM193A, FBXL20, FBXW7, FGD4, FGF13, FLRT2, FRMPD3, FSTL5, FUS, FXYD6, FXYD6P3,
GAA, GABRB2, GALNT11, GAREM1, GFPT1, GGT7, GKAP1, GLS, GLUD1, GLUD2, GLYR1, GNAL, GNAO1, GNB1, GNPTG, GOLM2, GPATCH8, GPM6A, GRIK1, GRK5, GSK3B, GSPT1, HDAC9, HERC2, HERC4,
HIVEP2, HMGCR, HMGN1, HNRNPA2B1, HOMER1, HS2ST1, HSPA8, HTT, IDE, IL1RAPL2, INPP4A, IQSEC1, JPH4, KANSL1, KANSL3, KCNB1, KCNC3, KCNIP3, KCNMB2, KDM1A, KIAA0825, KIAA1958, KIF1B, KIFAP3, KLF7,
KLHDC10, LARP4B, LCOR, LDAH, LMTK3, LNPEP, LRBA, LRRTM3, LUC7L3, LY6H, MACF1, MAP4K3, MCC, MED12L, MED13L, MEF2A, MEGF8, MFAP3, MGAT4C, MIGA1, MINK1, MKLN1, MYO9B, NAA35, NALCN,
NCK2, NCOR1, NDFIP2, NELFB, NEXMIF, NIPBL, NKTR, NLK, NMNAT2, NMT2, NNAT, NPY, NRIP1, NSF, NT5C2, NTRK3, ORC5, OTOF, PAFAH1B1, PARP8, PBX1, PCDH11X, PCDH11Y, PCDH7, PCGF5,
PCLO, PCNX1, PCP4, PDS5A, PDZD4, PDZD8, PENK, PFKP, PHACTR3, PHF1, PHIP, PIK3C2A, PIK3CA, PITPNA, PITPNC1, PKIG, PLCL2, PLPPR5, PNISR, PNRC1, PODXL2, PPP1CB, PPP1R12A, PPP2R2D, PPP2R5E,
PPP3CA, PPP4R4, PPP6R3, PRKACB, PRRC2C, PSIP1, PSMB7, PTPN12, PTPN5, PTPRA, PTPRG, PTPRJ, PUM2, PUS7, PXK, RAB11A, RAB3C, RABGAP1, RABL6, RALA, RASA1, RASGEF1A, RBFOX3, RBM28, RBM6,
REEP5, RGS9, RHEB, RIMS4, RIPOR2, RNF169, RNF214, RNPEP, RNPEPL1, RPS6KA3, RSRP1, RTF1, RTL4, RUFY3, RUNX1T1, SAMD4A, SCAF11, SCAMP2, SCARB2, SCD, SCMH1, SCN2A, SCN3A, SCN9A, SCRN1,
SDHA, SEC61A2, SEL1L, SELENOT, SEMA6D, SENP5, SENP7, SH3GL2, SH3GLB1, SH3RF1, SH3RF3, SHTN1, SIAH3, SLAIN2, SLC12A5, SLC1A1, SLC22A17, SLC24A5, SLC35F1, SLC4A7, SLC7A6, SLC8A3, SLMAP, SNAP25, SNX10,
SNX21, SNX3, SON, SORCS1, SPRED3, SPTAN1, SRRM2, SST, SSU72, STMN3, STX16, STXBP1, SUPT3H, SWT1, SYN2, SYT14, TAF15, TAF6, TBC1D23, TBC1D9, TBCK, TENM1, TERF1, TET3, TEX9,
THOC7, THRB, THSD7A, TMCC1, TMEM179, TMOD2, TNIK, TNRC6A, TP53BP1, TRIM3, TRIM33, TRPM3, TSHZ2, TSPAN7, TTC14, TTC3, TTR, U2SURP, UBB, UBC, UBE2H, UBE2V2, UBN2, UBR1, UBXN7,
UHRF2, ULK2, UQCC1, USP14, USP15, VMP1, VWA5B2, WDR45B, WDTC1, WIPF3, WNK1, XRN1, XRN2, YES1, ZCCHC12, ZCCHC18, ZDHHC14, ZDHHC20, ZEB1, ZFR, ZNF207, ZNF236, ZNF395, ZNF462, ZNF483,
ZNF644, ZNF804A, ZNF804B, ZNRF1, ZRANB2, ZSWIM5

Study: PMID:32681824
